GSE220287_0_v_3_mef2d_mouse
Mus musculus (genes given as human orthologs), Harmonizome dataset RummaGEO Gene Perturbation Signatures

control non tfh bio rep stimulation np ova immunization cell subset pd1 cxcr5 empty rv otii tcrtg cd4 cells vs mef2d rv tfh bio rep overexpression stimulation np ova immunization cell subset pd1+cxcr5+ otii tcrtg cd4 cells (RummaGEO, )

Study: GSE220287
Link: https://rummageo.com/term-search?q=GSE220287
Set type: gene perturbation
Association: gene-gene perturbation associations by differential expression of genes across RNA-seq samples from NCBI GEO
Measurement: gene expression by RNA-seq

Decreased expression (10):
ANXA6, ASPHD1, ASS1, CRYBB1, DNTT, GPLD1, IZUMO1R, RSPH9, TRIM16, TUBB3
